BRD-K70198986
Homo sapiens, Harmonizome dataset LINCS L1000 CMAP Chemical Perturbation Consensus Signatures

Set type: small molecule perturbation
Association: gene-small molecule associations by differential expression of gene following small molecule perturbation
Measurement: gene expression by L1000 assay

Increased expression (251):
PPIA, RPL37A, RPL23A, RPS18, KLK11, PRRG4, RPS23, ATP11B, ASAP2, MTERF3, FBXL4, EEF1A1, YES1, STEAP1B, TTC13, DOCK4, RPL30, KLK10, GPR161, DHRS1, SCARB1, CFL1, RNF144A, APPBP2, RPL41,
FOXO1, CD19, TBP, TRIB2, NDUFAF1, KCNQ4, MEIS2, ZER1, S100A6, ITGB7, HGFAC, PTDSS1, HOXD10, GAB2, PMAIP1, USP20, EXT2, BTN3A1, SH3YL1, ZBTB16, YJU2B, C2, GMPR, TMEM134, SKIC2,
DPYSL3, MPZL2, ADRB2, RPS6KB2, TNFRSF13B, RPL7A, DHPS, SLC16A5, LYPD1, GMEB1, MAP3K4, SYT5, RAP1B, NEO1, HOXD11, GRHL2, PRKACA, TMPRSS11E, ATP6V1B1, PLLP, ZNF606, SLC48A1, CYRIA, UBE2L6, CDC14B,
PLCH2, PLA2G12A, MCCC1, GALNT1, SV2C, GATA1, HOXD3, STK38, RPL39, PIWIL2, PHLDA2, HAS2, KRT13, IDO1, AUTS2, CELA2B, RPS15, PCCA, CLINT1, TP53BP1, MMUT, DPM3, PNOC, BACE1, CPPED1,
NOX5, STX11, TSPYL5, OSBPL11, S1PR2, RALBP1, HIVEP1, FOXO3, DOP1A, TULP4, ENTPD4, PRKCI, GMCL1, OPA1, SLC14A1, GLO1, ERMP1, MYRF, DNASE1L3, ATMIN, ZNF358, C6orf47, MIPEP, GABRP, ARIH1,
ZNF264, HSPB8, HCP5, C9orf78, CPT2, KRT5, EIF4A2, AQP6, FIP1L1, MUC1, PDE9A, USP4, EIF4EBP2, IGF2R, KPNA1, MDC1, CHST2, C2orf42, SMARCA4, MYO10, TMEM9B, HMGN4, GCLC, NTRK1, PPP1R26,
SLC9A6, PAIP2B, HECA, THADA, ZNF629, NDST2, INS, CASC3, RNF8, API5, SOX5, FEZ1, TRAPPC9, PRRG2, DSC2, FXYD3, CADM1, KCNC2, CD22, KLK3, NFKBIL1, C2orf68, EPN1, NDUFV1, RRP1B,
ERLIN2, KDM2A, CLBA1, VPS41, PANK2, ZNF672, HBZ, ARL4D, AP3M2, SELENBP1, TMEM121, TMEM100, SLC7A8, BDKRB1, AMFR, NCAPD3, E2F3, UPK1B, OAZ2, FNDC8, AVP, ZNF304, CELA2A, KMT5B, BCL7B,
AGO1, CDH1, BAG5, NPRL3, INTS5, PDPK1, TNPO2, SUN2, MYCL, SERPINB2, OSBP, BCAT2, USP24, EPB41L4B, RTN3, MED20, UBOX5, AREG, FBXO34, CDC37L1, IL7R, MEPE, POLR2B, BMP8B, ZNF671,
ACSM3, F2, RNF138, BCL2, SEMA3C, SLAMF7, SCGB2A1, FBXW11, ZMPSTE24, ASRGL1, PTGDR, TJP1, TBC1D4, RPS6KC1, SOX2, HOOK1, LRP3, NPHP4, RMC1, KLC1, IGFALS, MTMR3, LCMT2, ADCY8, ZBTB5,
EPN3

Decreased expression (304):
SERTAD3, SCCPDH, ETFA, H2BC3, KRTAP4-7, APOBEC1, TPI1, H2BC14, STK25, APAF1, SERHL2, NME1, VPS53, ZNF335, STARD13, GRM6, IFNA21, SNRPF, NDUFAF5, DIPK2B, FHOD1, HOXC11, GABRD, LATS1, MAGEA10,
OR2W1, GRPR, BDH1, LRCH1, H3C1, IFNA14, NAP1L1, PRDM9, FAM76A, CLEC2D, MDM4, ADAMTS12, ABCD2, F2RL2, TXNL4B, ZC4H2, HJURP, PDCD6, WNT16, FAR2, SSUH2, LRRC37A4P, BICDL1, NDUFB3, MSTN,
CBLN1, GNG13, RAN, MAP3K12, CCNK, IGFBP7, UQCRH, RNF185, H2BC17, SLC12A7, HIGD2A, MAGEA4, MAGEA12, GSE1, PMCHL1, H1-4, TPX2, TAF7L, GABRA1, SMIM2, MAS1, GABRA6, HTR1E, RAB5C, HSPE1,
RFTN1, RUNX2, IFNA16, PAIP1, NPY6RP, GARNL3, ATIC, SLC2A4RG, CCL2, KLF8, TRAF1, MEP1B, GPA33, ATP5PO, TSPO, CAPZB, ATP5MC2, PSMD8, IMPG2, ANKRD40CL, GPATCH4, CUL3, RAP1GAP2, CTSC, PCDHGB6,
PRDX1, GPLD1, CHGB, COL1A1, IL32, LIMD1, KCNK12, RNF39, IKZF2, CYSLTR2, FHL1, HESX1, PMFBP1, MAGEA8, LGI1, TRIB3, IFNA4, H2AC13, EIF2S2, SLCO1C1, FOXN2, SNRPE, EIF3K, CTNNB1, ADAM20,
NPM1, GRM1, FOXD1, SLIRP, CNBP, LRP2, SSB, DIO2, MAB21L1, TAS2R13, DNMT3B, H2AZ1, FKBP15, TUFM, HEXA-AS1, RPL13P5, KMO, DEPDC1B, OR2B2, SCIN, CALML4, TRIM31, GAGE1, CD5, WDR55,
GUCY2C, IFNA17, MAGEA3, RNF19B, USH2A, CALU, DTYMK, ADAMTS6, DSCR4, NDUFA2, RPA3, NIPSNAP3B, NDUFA10, TAS2R3, ZFY, IFNA6, MN1, OR1F1, SLC30A3, NPTX1, MRPS18C, ART1, PDZK1, RIC3, PFN1,
GDF9, IGBP1, CEP112, MST1R, MRPL19, ARHGEF38, LCT, UBE2K, MC5R, ASPHD1, PDHB, NPPB, RGS16, HRH3, GRIN2C, TUBB2A, PPP1R3A, STK16, SLC66A3, PTCH1, ZIC3, PDCD1LG2, GAL, HSD3B1, SAMD4A,
TRIM9, RBM39, GPR19, CHRNA6, AAK1, APOE, LRTM1, GREM1, IL22RA1, F2RL3, CDY1, EYA3, IFNA7, BPY2, TIGAR, RPL26, CALCRL, GSK3A, ITPR1, WSCD2, CCDC30, RELN, CROCCP3, ATP5F1C, NDUFB1,
ACVR2B-AS1, PDE12, IDI2-AS1, MRPS28, RPS6KA6, P2RY4, PLA2G4C, SPHK1, GPX4, ADRM1, OR12D3, SLC2A3, NT5C3A, PCBP2, MAGEA1, FXYD5, IFT22, ATP1B2, ZNF471, NDUFB2, DAD1, SPTB, MT4, THRB, RPL23AP32,
VAV2, STAT2, CD68, STARD5, ZKSCAN8, PDE3B, NPY2R, CRB1, OAS1, JAM2, HLA-F-AS1, DNAJC10, KCNAB3, TP53, NUCLEOLIN, CC2D2B, MYOZ2, KIAA0408, NXF2, NR1H3, H1-5, PCDH11X, KCNA4, WASHC3, ACOX2,
NR2C2, EPCIP, TAT, EMCN, DUSP10, CT55, AGRP, STK10, COL9A3, TIMM23, TRIM48, SUMO4, ARFGAP3, EPHB4, KCNIP1, SNRNP40, SULF1, GABRA4, H2AC14, ACE2, GJB4, ATP5PD, CDKL5, DPY19L2P2, PKD1,
ARF3, PSMC4, MBTD1, PSMD14
